BRD-K14121002
Homo sapiens, Harmonizome dataset LINCS L1000 CMAP Chemical Perturbation Consensus Signatures

Set type: small molecule perturbation
Association: gene-small molecule associations by differential expression of gene following small molecule perturbation
Measurement: gene expression by L1000 assay

Increased expression (81):
TARBP1 SMAD3 RPS4Y1 ALDH4A1 CPED1 MMP12 PSME1 DENND6B PCNX2 SLC29A3 CSRP1 MICALL2 TEX13B RAPGEF3 ENGASE SKIC2 FCGR2B GGA3 SLC28A3 TOE1 KDM5D SH2B1 TGM2 GSS DDX3Y
CDK5RAP1 ALOX5 SRGN KCNA2 CHKB LILRB4 NSUN5P1 PADI3 APOL1 ZMIZ2 MASP1 SLC17A9 RAD54B DAP CDK5RAP3 FLRT1 IFI44L SP100 MMP7 ANXA10 PHF20 CHIT1 TNFSF12 HK3 CPNE7
NR2F1 ETV7 SP110 NCAPD3 EIF1AY GDF15 DNAJC2 LGALS9 ZKSCAN3 CLBA1 IRAK4 LITAF PLA2G15 PPFIBP2 BIN2 STX2 COG7 MRE11 PLAU RAB13 GCDH FLT3LG LAX1 FAM193B DNAL4
USB1 UBA7 SLC48A1 EPS8 CARD9 METTL17

Decreased expression (141):
MAP7, P4HA2, IREB2, XIC, GHITM, SLC27A2, PAQR5, INSIG1, PTTG2, ARHGAP44, ZNF675, DHCR7, ANKRD40CL, ELAVL2, LRRC19, ADRA1B, MMP28, MSMO1, RAD21L1, ZBTB7C, NACA2, GUCA2B, MCF2L2, CKS2, PWAR5,
HHLA2, UGT2B17, ZNF254, CYP51A1, NSDHL, GSTA1, TLX2, HMGCS1, ZNF667, MYO1A, SLC5A12, MSH4, CHP2, KCNG2, CCDC144A, KCNK5, CDH12, ANKRD34C, PLPP1, TCHH, ATP11A, MORC1, LRRC31, PCYOX1, SCAI,
VEZT, FGF8, CACNB2, TEX12, SLC25A21, TAS2R10, ATP8B3, MFSD6, SQLE, PCSK1, ACOXL, POLR1F, SCD, SI, P2RY1, CT62, ZNF407, IPO8, CNGB1, SLC25A31, GP6, CNTN5, FDPS, HOXB8, SLC10A2,
TXLNG, HCRTR2, RPL10L, PPEF2, ERG28, RAB40AL, ANK1, GCH1, PDE6B, SLC26A3, GNRHR, MAPK8IP1, CDY1, GPX5, ASCL2, ZNF471, TRIM15, MEP1A, NSG1, SLC39A8, PRKG1, DHCR24, KLK6, HNF4G, GUCA1A,
PDCL, ZNF750, MTM1, CLCA4, GAN, CYP2B6, NDUFA8, YIPF4, SPICE1, CLCA3P, ZNF253, HBS1L, KLK5, ZNF141, MVK, STYK1, USP2, IGHMBP2, ITGA1, NFKBIB, NMUR1, MTMR7, TRMT9B, CTNNA2, PDE6A,
TANC2, MROH9, GARNL3, FCER1A, GALR2, RNF32, LBX1, MAST1, RPS5, CALCA, HMGCS2, ZNF749, CYSLTR1, CHRNB4, CALCR, IDI2-AS1
